Organism: Homo sapiens
Source: CM4AI KOLF21J CRISPRi Gene Perturbation Atlas, Harmonizome

Up-regulated genes (224):
NT5C1B C11orf91 CLDN34 FAM216B YBX2 ST6GALNAC2 ARL4D REELD1 PLCD3 TBX20 AHSG LGALS2 GDF9 ABCB11 CPM RSPH10B2 WNT3A GPBAR1 VSTM2L DEFB134 MNX1 GPRASP3 ART1 LY96 NOX3
NUTM2D STK32A POSTN MSMP KLK15 F12 VIT AMER2 RNF6 SIGLEC1 COL14A1 C17orf107 RBM24 UFM1 DYNLT2 PAX3 ZNF556 ASIC3 OR51B5 MRGPRX3 P2RY8 CLDN9 FETUB CFP MAP4K3
CRIP1 FBXO47 LOC124900192 TEX53 GALR3 SPAG8 TIGIT KCNU1 MISP MLN BTBD16 NAPA MYO16 FN3KRP CARD18 PCDHAC1 GZMM PRPF4 PTGFR LYL1 CPA1 CFAP141 HGF APOA1 IFT88
RAPSN KIAA1210 RGSL1 CAMK2A LGSN DIO1 FOXQ1 SPAAR ITIH6 FNDC1 SP7 NPIPA6 TMEM212 C1orf105 TMPRSS15 CCNO UPK3B ROPN1L TUBA3E EBF2 RRAD AQP3 PIH1D2 DERPC ADRB1
BPIFB4 DAP3 SFTPB AIPL1 MEMO1 FCMR TDRD10 ITGA7 HGFAC ZMPSTE24 AOC1 OIT3 NIPAL4 ITPKA SLC10A7 DTNB MSGN1 HBG2 CEACAM4 GLYAT AZGP1 EFCAB13 PPP1R3A LPIN3 MMP10
DUOXA1 ZNF728 FLYWCH1 GJB3 TNS4 PSTPIP1 HHIPL2 KAZALD1 NUGGC CD33 OR51M1 TBATA ZBTB35 SLC22A1 CCNY PTGDR FRMD7 STXBP4 C2 GPR37L1 TEX101 NTF4 COBLL1 PCDHA1 SLC2A7
FAM209A CCDC185 MYO1G EPO SIRT7 CRYBB2 CCDC83 HBA1 LRRC25 ZMYM1 RSPH6A HPGDS NEUROD2 CNTN5 POF1B SFXN3 MT1X PRKAG1 TFEC EMB MRPS9 GPD1 PTPRK C4orf17 NANOGNB
PRX ZSCAN22 IL6 SLC22A10 CCDC70 MAGEA4 RSPH4A CDH20 NR5A1 IRGM NEU4 LTB HSD11B1 GDNF DIPK1C KCNE4 ID4 LRAT PKNOX1 RGPD4 CCNB3 LPAR5 PDILT CYP2F1 IP6K3
SYNE3 COL19A1 CIMAP2 AKNAD1 GSTM5 EDN1 RP1 RCVRN BFSP2 CCT7 CFAP95 PITPNB ARHGAP27 CD27 SLC6A1 KIF11 HCAR3 PTP4A1 SPINK2 ZNF132 TRPV5 CEACAM21 TEX12 YPEL4

Silenced gene: GJA1
